Ikzf1 IkL/L mutation mouse GSE2501 sample 1730
Mus musculus, Enrichr library Gene Perturbations from GEO

Study: GSE2501
Set type: genes differentially expressed after knockdown, knockout, mutation or overexpression of the named gene
Resource: http://www.ncbi.nlm.nih.gov/geo/

Up-regulated or higher (352):
2210016L21Rik, 2610042L04Rik, Abcg1, Acaa2, Actg1, Actn1, Actr2, Actr3, Adcy7, Adgrl1, Ankfy1, Anxa11, Aopep, Ap1s1, Ap2m1, Ap3s1, Hap1, Apoe, Arf1, Arf5, Arfgap2, Arid1a, Arid2, Arpc2, Arpc3,
Atl2, Atp5c1-ps, Atp5f1a, Atp5f1c, Atp5pf, Atp6v1g1, B2m, Bach1, BC005537, Brk1, Bud31, Calm2, Camp, Ccnb2, Ccng2, Cct5, Cd164, Cd24a, Cd3e, Cd47, Cd5, Cd53, Cd96, Cdan1, Chd4,
Ckap2, Cog6, Col1a2, Copb2, Cox7c, Creb3l1, Ctdsp2, Ctnnb1, Ctnnd1, Ctsd, Cxxc1, Cyc1, Cytip, Dcaf12, Ddx17, Ddx5, Dek, Dnaaf10, Dnajc7, Dntt, Dpf2, Dynll1, Dynlt1a, Eeig1, Efna3,
Eif2s3y, Eif4a2, Emg1, Emp1, Eng, Epc1, Erh, Ero1b, Fam120a, Fkbp8, Flii, Foxo4, Frmd8, Fryl, Fscn1, Gimap4, Gltp, Glul, Gm10845, Gm11353, Gm11847, GM19558, GM20341, Gm3724, Gm4983,
Gm6570, Gm9222, Gnai2, Gng5, Gnl1, Got2, Gpi1, Gpn3, Gpr50, Gtpbp2, H1f0, H2-K1, H2-Q7, H2-T18, H2ac6, H2af-ps2, H2az1, H3f3a, Hba-a2, Hcn2, Hdac2, Hdgf, Hdlbp, Hgs, Hif1a,
Hk1, Hmgn2-ps1, Hnrnpa2b1, Hnrnpdl, Hnrnph1, Hsd17b11, Hsp90aa1, Hspa8, Hspd1, Htra2, Htt, Ica1, Id2, Ift88, Igkv6-23, Il27ra, Ilf3, Immt, Inpp4a, Isoc1, Itgb1, Itm2a, Itm2b, Itpk1, Jak1,
Jmjd6, Kdelr1, Kdm3b, Kif22, Kmt2a, Kmt2e, Krtap5-1, Laptm4a, Laptm5, Lck, Limk1, LOC100504226, Lrwd1, Lta4h, Ltb, Ly6a, Ly6c1, Lyz2, Macf1, Maf1, Man2c1, Mat2a, Mbnl1, Mbtps1, Mcl1,
Med1, Med22, Mef2d, Mfge8, Midn, Mogs, Morf4l1, Mrpl52, Msn, Mxd4, Myb, Mycbp2, Myh9, Naca, Nav2, Nisch, Nomo1, Nudcd3, Nudt3, Numa1, Oga, Ogt, Or13j1, Pabpn1, Pcbp1,
Pcdha12, Pcid2, Pcna, Pdcd4, Phlda1, Pla2g1b, Plekhb2, Plk3, Plxnd1, Polr2a, Ppp1r18, Ppp2r5a, Prpf8, Psma3, Psmc6, Ptma, Ptms, Ptpn18, Pvalb, Rab11b, Rab18, Rac2, Rad21, Rae1, Ralbp1,
Rbbp7, Rgs10, Rgs14, Rmnd5a, Rnf10, Rnf38, Rpia, Rpl10, Rpl12-ps1, Rpl21, Rpl22l1, Rpl37a, Rpl5, Rpl7, Rplp0, Rps15a, Rps17, Rps19, Rps24, Rps26, Rps27rt, Rps3, Rps4x, Rps6, Rsph1,
Rsrp1, Rtn3, Rtn4, Rxrb, S100a14, S100a8, Satb1, Scd2, Scn1b, Sct, Sec11a, Sf3b2, Sh2d1a, Sh3bp1, Sh3gl1, Shisa5, Sidt2, Skp1, Slc1a5, Slc30a3, Slc6a9, Smc4, Smoc1, Snrp1c-ps2, Snrpe,
Snu13, Snx6, Sp3, Spata13, Spcs2, Sprr1b, Sprr2e, Sprr2i, Add1, Srsf11, Srsf3, Srsf6, Ssbp2, Ssx2ip, Stard7, Stat5a, Stk40, Stmn1, Stom, Stx2, Sun2, Supt6, Surf4, Svil, Tab2,
Tagln2, Tango2, Tbxa2r, Tcf12, Tcof1, Tcrb-J, Thy1, Tial1, Tln1, Tmem123, Tmem176b, Tmem250, Tmod3, Tmsb10, Tmsb4x, Tnip1, Tnpo2, Tnrc6a, Tpt1, Traf4, Tram1, Trav9d-3, Trim11, Trim25, Trim28,
Trim43b, Tspan32, Tspo, Tubg1, Txnip, U2af2, Ubap2, Ubb, Ubc, Ube2l3, Ube2r2, Unc119b, Uqcrc2, Usf2, Vapa, Wbp11, Wdr82, Wls, Xpo6, Ypel3, Ythdc1, Zbtb45, Zfand5, Zfp207, Zfp36l1,
Zfp644, Zfp94

Down-regulated or lower (248):
1700097N02Rik, Aamp, Ablim1, Acp5, Akr1a1, Akt1, Akt2, Alyref, Anp32b, Anxa2, Anxa6, Arhgap45, Arhgdia, Arhgef1, Arl2bp, Arl6ip1, Atg12, Atox1, Atp5f1e, Atp5if1, Atp5mj, Atp5mk, Atp5po, Atp6v0c, Atp6v0e,
Banf1, BC004004, Bcat2, Brox, Bub3, Calm3, Ccnd3, Cct7, Cd2, Cd27, Cd4, Cd8a, Cd8b1, Cdc20, Cdc37, Cdca8, Cdk1, Cdkn2d, Cfl1, Ckap5, Clic1, Clk1, Clk3, Coro1a, Cox6a1,
Crip1, Crnkl1, Csnk1g2, Cstb, Ctsl, Cyba, Dbnl, Ddx39b, Ddx54, Dgka, Dap3, Dscaml1, Echs1, Eef1a1, Eef2, Eif1, Eif2s3x, Eif3d, Eif3g, Elob, Endou, Eno1b, Erdr1x, Fam107b, Fbl,
Fermt3, Fnta, Ftl1-ps2, Gapdh, Gga1, GM19286, Gm7367, Gnb2, Grcc10, Gtf2b, Gtf2h4, H2-D1, H2-T22, Hacl2, Hat1, Haus3, Hba-a1, Hbb-b1, Hcls1, Hmgcl, Hnrnpl, Hnrnpm, Idh2, Ifi27, Imp3,
Irag2, Jund, Krt8, Lgals1, LOC381765, Lsm4, Lsp1, Ly6d, Lypla2, Map4k2, Mast3, Mcm7, Med27, Mien1, Mif4gd, Mir142hg, Mir686, Mns1, Mrpl27, Msrb1, Myl12a, Myl12b, Nans, Nbeal2, Ncbp2as2,
Ndufa11, Ndufa7, Ndufa9, Ndufb6, Ndufb8, Ndufb9, Nnt, Nop10, Npc2, Nrdc, Nsmce1, Nucleolin, Nup54, Oaz1-ps, Ogfr, Os9, Pdhb, Pgk1, Pkm, Pla2g12a, Pnkp, Pnrc2, Polr2f, Polr2g, Pomp,
Ppdpf, Ppp2r5d, Prpf31, Psma2, Psma5, Psma6, Psmb10, Psmb3, Psmb8, Psmd4, Psmd9, Psme3ip1, Ptp4a3, Ptpa, Ptprcap, Puf60, Rab24, Ramp1, Ran, Rasal3, Rbm8a, Rcc2, Rnasek, Rnaset2a, Rnf167,
Rnps1, Rpl13, Rpl13a, Rpl18, Rpl19, Rpl28, Rpl3, Rpl34, Rpl36, Rpl41, Rpl6, Rpl8, Rps11, Rps16-ps2, Rps18-ps6, Rps2, Rps23, Rps28, Rps5, Rps7, Ruvbl2, S100a13, Saraf, Sdhd, Sec13,
Sec61b, Selenot, Sem1, Sla, Septin9, Sf3a3, Sf3b5, Sft2d1, Sin3b, Smarca4, Smdt1, Smu1, Snrnp25, Snrpb, Snrpd2, Snrpg, Srsf2, Ssna1, Ssrp1, Stoml2, Syf2, Timm13, Tkt, Tle5, Tmem14c,
Tmem160, Tmem223, Top2a, Tradd, Trbv1, Trir, Trpc4ap, Trpv2, Tuba1b, Tuba1c, Tubb5, Txn1, Txnl4a, Ube2s, Uqcr10, Uqcr11, Uqcrc1, Uqcrh, Uqcrq, Use1, Usp3, Ybx1, Ywhaz
